Silenced gene: GBF1
Species: Homo sapiens
Database: CM4AI KOLF21J CRISPRi Gene Perturbation Atlas, Harmonizome

Up-regulated genes (283):
ACOT2, ACOX2, ACSBG2, ADAM8, ADAMTS18, ADAMTS5, ADAMTS9, AGBL1, AGTR1, ALG10B, ALS2CL, AMH, ANG, ANGPTL6, ANKRD55, ANKRD65, ANKS3, AP1S1, APLN, ARHGAP15, ARMS2, ART1, ASB6, ASPNAT, ASXL1,
ATAD5, ATP5MGL, AZU1, BDKRB2, BDP1, BEGAIN, BRINP2, BTBD19, BTNL8, C10orf105, C19orf38, C19orf85, C1orf167, C6orf163, C6orf58, CAD, CALHM1, CBLN1, CBR3, CCDC163, CCDC86, CCL25, CCL5, CCNO, CD160,
CDC20B, CDC42EP1, CDC42EP5, CDHR4, CDKN2B, CDSN, CEP135, CHADL, CHRDL2, CLCA4, CLPSL1, COL9A2, CORO6, CR1, CSDC2, CXCR4, CYP26A1, CYSRT1, DACT3, DAO, DCST2, DDX4, DDX42, DEFB106B, DIAPH2,
DLG4, DNAH2, DNAH8, DOK3, DPH1, DPRX, EBF3, ELOVL2, EPHX4, ERICH2, ERICH6, F7, FAM177B, FAM209A, FAM229A, FBXO33, FCN3, FGF9, FLRT3, FOXJ1, GABBR1, GAGE10, GIP, GNG13, GOLGA6B,
GPBAR1, GPD1, GPR150, GPR20, GTF2A1L, GULP1, GZMM, HAMP, HLA-DMB, HLA-DRB1, HSD3B7, IL1A, IQGAP1, IRX3, JUP, KCNE1, KLHL6, KLK7, KLRK1, KRT222, KRTAP5-11, L3MBTL2, LDHC, LGALS4, LIN54,
LOC112694756, LOC124903233, LORICRIN, LPAR4, LRRC26, LRRC53, LY86, MAMDC4, MAPK11, MCHR1, METRNL, MFSD6L, MGP, MNX1, MPL, MR1, MRM1, MSH3, MYCT1, MYEOV, MYL3, MYPOP, MYZAP, NACA2, NBPF10,
NDST1, NDUFS3, NECAB2, NEIL1, NPFF, NPIPA2, NR4A3, NRGN, NRIP2, NT5DC4, NXPH3, OR10A2, OR2AG2, OR2AT4, OR52N4, OR7D2, OR8D1, OXER1, P2RX7, PANK3, PARVG, PCDHA11, PCDHA13, PCDHA2, PCDHB12,
PCDHGA1, PDCL2, PDE1B, PDRG1, PDS5B, PENK, PIEZO2, PIP5K1C, PLEKHS1, PLK5, POFUT1, PPARG, PPM1H, PRB3, PRDM7, PRH2, PRRX1, PSKH2, PSTPIP1, PTCRA, PTPRN, R3HDM1, RAB5A, RAC3, RASL10A,
RBM12, RERGL, RFESD, RHOXF1, RHPN2, RMDN1, RNASE6, RNF113B, ROBO2, RSPH6A, RTF1, RWDD3, SBSN, SCN3B, SDCBP, SDR16C5, SEMA3G, SEMA4G, SERPINA10, SERPINA11, SGCG, SHBG, SHISA3, SHOX, SIGLEC15,
SIGLEC5, SLC22A7, SLC2A5, SLC4A9, SLC51B, SLC5A2, SLC5A8, SLC6A2, SMIM41, SNTN, SORBS1, SP140L, SP6, SPAG4, SPAG6, SPCS3, SPDYE5, SPEF2, SPI1, SPTBN5, STAP1, STRC, SULT2B1, SVOP, SYNGR3,
TAS2R1, TAS2R31, TECPR2, TEDDM1, TENT5B, TGM2, TGM3, TINCR, TMEFF2, TMEM132E, TMEM179, TMEM95, TMT1B, TRHDE, TRPM5, TRUB1, TSPAN16, TSPAN19, TWF1, UBA6, UBE2D1, UBN1, UBR4, UPK3B, UPP2,
WFDC1, ZAP70, ZDHHC14, ZNF436, ZNF471, ZNF484, ZNF668, ZNF775
